ZNF774
Homo sapiens, CM4AI KOLF21J CRISPRi Gene Perturbation Atlas, Harmonizome

Up-regulated genes (222):
ZNF354A, OR14J1, KCND3, APOBEC4, KL, TTC36, STING1, PPP4C, CNTFR, ASIC3, PLPPR4, CARNMT1, DCAF8L2, SELE, UGT2B4, MRPS12, OR1B1, ANXA2R, FRMPD1, KRABD4, ADGRF5, PRDM16, TM7SF2, CSDC2, CHAC2,
TEX53, CCDC13, CDC26, PLA2G5, CPED1, EGFLAM, CIDEA, SLC30A4, SCML4, SECTM1, LGSN, EPCIP, C3orf80, MYOZ2, TRAF7, SKAP1, ULBP1, SLC39A2, FGF7, PDILT, KCNU1, RNF32, FCER2, PLEK2, CAPN14,
CFAP126, ZACN, FH, TDRD6, APOC2, ACBD4, HLX, SLC23A3, VXN, IRAK2, OR5A1, MYF5, NIPAL3, GOLGA8H, CHI3L1, ZNF3, TTC24, ATAD3C, PELI1, SHOX2, KLHL1, PLEKHM2, ROPN1, TMEM179, RPS23,
SLC6A20, RHOJ, IZUMO4, MAGEA11, LYZL6, OSCP1, ANO6, RND1, ST6GALNAC1, SLC22A11, CHRD, PEBP1, RD3, LIPN, NEBL, ARHGAP23, ZDHHC3, MARCOL, SLC52A1, RPS6, B3GALT9, SCRT1, HSPB6, ELOA2, IL12RB1,
BMP5, PLEKHN1, TMEM276-ZFTRAF1, VSIG2, TBC1D3, AVPR1A, CYP26B1, ELAVL4, PNMA8C, WTAP, CFAP99, ST6GALNAC2, HNF1A, ANGPT4, BRINP3, RTN4RL1, THEM5, CNIH2, RAD51AP2, NECTIN4, ACE2, RAB36, PLA2G12B, PPP1R14D, RNF224,
SP5, KIF18A, NYX, TM4SF1, H3C3, TEKT5, MB, TCN1, ROPN1B, FBXO39, SLC36A2, CBX3, CSTF1, CRYBB2, PRSS54, GRAMD2B, PGRMC1, SIGLEC7, ITPKA, CFB, ABHD17B, ASL, PTGS1, TMEM202, NPEPPS,
NUTM2A, SUPT20HL1, SPMIP8, GRM2, NCR3, ECM1, WFDC8, STEAP4, ADAD2, HIC1, HTD2, TRIM74, TG, DEFB126, COL12A1, ADGRE1, TBCB, DLX2, OR8A1, VRTN, QPRT, POU2AF1, XAF1, UXT, SLX1A,
IFT20, PCDHB10, DHRS12, EIF4G2, LOC124906010, FUT3, ASCL1, LRRC63, CCDC83, GPX5, MAP2K7, H2AC17, CFAP53, FAM153A, ZG16B, MCPH1, C9, SLCO2A1, EIF4EBP2, WNK4, LAMB3, CMPK2, PROX1, CDKN2A, LOC122539214,
NRN1, IDI2, ODAPH, ANKRD34A, GRAP, OR2A25, ZNF615, MAMLD1, TNNI1, IRF5, TAS1R1, CFAP69, SPAM1, DYNAP, ZNF675, FAM177B, GALNT5, CGB7, TIE1, TMEM150B, GPAT3, TNFSF15
